Organism: Homo sapiens
Source: Harmonizome dataset LINCS L1000 CMAP CRISPR Knockout Consensus Signatures
Set type: gene perturbation
Association: gene-gene associations by differential expression of gene A following perturbation of gene B
Measurement: gene expression by L1000 assay

Increased expression (249):
MEF2C ALDH1A1 TUBB2A MYBPC1 TSPAN8 VNN1 S100A7 TTN AKAP12 SERPINB9 AREG MAFB AKR1B10 CYP1B1 CAV2 KRT19 SLC1A1 MGP TSPYL5 TM4SF4 RARRES1 ETNK1 PDE4B COX7A1 NRN1
EREG FGF13 PERP ARPP19 CCN2 SIRT3 EHHADH ZMYM2 CYP3A5 CCL18 TFF1 CHRDL1 POSTN MYL2 ELK3 TMEM135 NEAT1 CXCL5 GLUL CHST15 MYH2 MYOT DES LGALS4 SELENOP
MYL1 ACTA1 TMEM106B FHL1 SERPINB5 CSGALNACT1 AKR1C3 EFEMP1 KLF6 DAPK1 NPY1R AHNAK CEACAM6 SERPINB3 PBX1 KLHL41 CD163 BMI1 PPL EZR OLFML2B TFPI IGFBP5 PLSCR1 NAMPT
DCLK1 TNNC2 VSIG4 SLN CSRP3 EMP1 OGA GRB14 ISG20 HSPH1 SPRR2B GJA1 LY6D F13A1 DUSP5 COMMD3 CEACAM5 CRYAB HEPH TFF3 LTF F2RL1 HSPB8 RHCG HMGCS1
TM4SF1 TPM3 PNKP GMDS PI3 POU2AF1 MALL ZNF267 EEF1A2 EMC2 HTATIP2 TPD52 DCN TRIM22 DRC9 SPTBN1 CD59 CHSY1 TBC1D4 NUDT11 COG5 IKBKE CAV1 CRNN FGD6
SPRR3 TACSTD2 ACTC1 TBL1XR1 HHEX CRCT1 PDK4 TFF2 WTAP RB1 ASCL1 RRM2 SERPINB4 CXCL8 PELI1 RGCC HOPX IL1R2 FGB SPRR1B SULT1C2 ALDOB KRT6A TGM3 TNFSF10
SCD5 ACTN2 MAPT GOLT1B ZNF185 C1S TNNI1 IL15 IPO7 ZBTB18 VAMP8 LYVE1 EIF5 TM4SF20 S100A9 HSPA4L SERPING1 SLC7A7 POLR3G C1QB TMPRSS11E KRAS EIF5A C2CD5 CYP26B1
S100P ADIRF KRT13 LRBA KLF10 SCEL SINHCAF CALCRL RAB11FIP1 HTR2B G0S2 DNAJB4 SMPX PWP1 BICC1 MRTFB POLDIP2 MB DEPP1 PTPRZ1 PFKFB3 TSPAN7 HSPA1A GBP2 AGR2
CKM DAXX FUCA1 SERPINB1 CHD1 ECT2 MAGEA3 PDE4DIP MCL1 ZNF451 IRS1 TSPAN13 AGFG1 PCMTD2 POLE2 PSMC6 UAP1 PTBP2 CA3 FXYD5 MYOZ2 WEE1 ATP2A1 PSMD10 STEAP1
PUM2 SORBS1 GCNT3 CRP RUFY2 AZIN1 MYL11 ZFC3H1 BMAL2 CNOT4 GBA1LP STOM NUSAP1 CLDN1 PSMD3 EDNRB SEL1L3 LACTB2 TCF4 KIAA0040 NNMT MME ABI1 EMCN

Decreased expression (250):
GNAS, SCGB2A1, NVL, LSM5, AMIGO2, EPHX1, FOLR1, TGFBI, SCG5, PLAT, LDOC1, TENT5A, AUTS2, AQP3, CNPY3, PPP1R13B, SST, PRDX2, SCGB1D2, EPB41L4B, DEGS1, RHOBTB3, SLC39A8, TFPI2, FEZ1,
SEZ6L2, ZIC1, CHKB, PEG10, SNAI2, COL9A2, IL7R, ZG16, LGALS1, LAMP5, SERPINI1, PRKCA, CCL5, MUC16, PNMA8A, PLLP, FNBP1, GNG11, CADM1, GCG, LIMCH1, FAM162A, PLEKHB1, DAP, DOCK10,
CLDN3, TCTA, RNF130, CEBPA, QPRT, MTARC1, SNAP25, MATN2, SLC26A2, NIBAN1, MBL2, FZD2, PRKACB, MLPH, DENND5A, SRPRA, XIC, ZNF395, CLC, COX17, SLC25A13, PTGER4, ARHGEF40, HSD11B2, PCSK6,
ZFP36L1, TMEM158, HSPA2, NOTCH1, GPNMB, MEA1, KCNJ2, EPHB2, IDO1, ATP5F1E, HOXD1, KLRK1, AFP, PSMA7, COL4A5, CD3D, PDGFC, PLK2, FRZB, HOMER2, WT1, SELENBP1, ESR1, DCT, BCAT2,
XPNPEP1, CRELD2, LAPTM4B, S100A6, CD8A, XCL1, MEN1, L1CAM, TOMM34, PEG3, NUPR1, ABHD4, CEP70, MAP7, ASS1, PRAME, EPHA4, SH3BGRL3, LITAF, ASRGL1, FAM120A, SERPIND1, SPOCK2, NDUFB1, HINT1,
RAB32, GSTM3, PIP4K2A, CACNA2D2, HNMT, NXN, TIMP3, BEX3, SUPV3L1, DPYD, GPM6B, TGFBR3, CYP4B1, LOXL2, GOLGA8H, ATP6V0E2, GNLY, VLDLR, MSLN, TOX, HACD2, CNIH4, SLC6A3, MPZL2, GPR20,
CST7, FASN, TOB1, TIMM8B, INPP5A, KLRB1, EMX2, SLC27A3, ACTN1, COL16A1, KCTD14, CDHR1, STXBP6, RBL2, MS4A3, NANS, PCP4, DYNLL1, NACC2, TBL1X, LEFTY1, SMAD7, MTRR, SERPINA6, SPARC,
NHS, CTSW, SLCO3A1, GREB1, CCR7, GDF11, CXCL10, NKG7, ITGA4, GALNT2, DENND1B, DHRS2, UQCRQ, CXCL14, SLC6A8, SLC4A4, LGALS2, DLK1, VTCN1, CBS, AKR1B1, EDF1, NFATC3, KLK1, CCNG1,
LZTS3, PITX3, CX3CL1, NEFH, A2M, NELFCD, PPM1H, LYST, PGCKA1, SORL1, RTN1, CDR2L, COTL1, LPXN, NCDN, ANK3, EXT1, BRD4, COL9A3, MECOM, ALOX5AP, ACSM3, PRKCQ, SLC47A1, FOXM1,
PDLIM7, DKK3, P3H4, NACAD, PARP8, TMEM184B, SV2A, COG7, MAGEF1, PIGR, CDC14B, TLCD3A, CPE, MEIS2, CDKN1B, KLF5, C1orf54, PCSK1, RGS16, MS4A12, MARCKSL1, NPR1, APOBEC3G, TXN, HLA-DPA1

Gene set: SLC13A1
solute carrier family 13 (sodium/sulfate symporter), member 1.  (NCBI Entrez Gene Database, 6561)
Link: https://ncbi.nlm.nih.gov/gene/6561
